Gene set: CPC007 A375 6H-BRD-K49749421-10.0
Species: Homo sapiens
Database: Enrichr library LINCS L1000 Chem Pert
Set type: genes differentially expressed after treatment with a drug or compound
Resource: https://clue.io/

Up-regulated or higher (58):
ABHD2, ACO2, ADCK2, AFF1, AGTR1, APOOL, ARID4B, ASB4, ATP1B1, ATP2B4, BAHCC1, BMP15, BRD3OS, CD24, CDKL3, CHMP4A, CMPK1, CPNE3, CSHL1, CTBP2, CXCR5, DPT, DR1, ETF1, EXT1,
IFNA2, ITPR1, ITSN2, KCNH6, KCNJ9, KLK10, KRT33A, LGALS4, LOC100506469, MAPRE3, MROH9, MYO1F, NOX4, NPEPL1, NPM1, NRG1, NRXN2, NTS, P4HB, PKLR, PLEKHH3, PRPF40A, PTPRF, REEP4, SLC11A2,
SNAP25, SOX11, SPICE1, TCF3, TLK1, TMEM267, WNT7A, WSB2

Down-regulated or lower (38):
ADAP2, ALX3, ATN1, AURKA, BTN2A2, CASKIN2, CBL, CD80, CDC40, CEP83, COL2A1, COL4A3, COPS2, COQ8A, CTAG2, DAG1, EIF5A, EPS8L2, FZD7, GNAT1, GOLGB1, GRK3, GRN, HBB, HDGFL3,
HEMK1, MICALL1, MMP2, NOP14-AS1, PHGDH, PTPRK, TLE1, ZNF821, ZNF83, ZNF862, ZSCAN12, ZSCAN16, ZYX
